Organism: Homo sapiens
Source: Harmonizome dataset Carcinogenome Chemical Perturbation Carcinogenicity Signatures
Set type: small molecule perturbation
Association: gene-small molecule perturbation associations by differential expression of gene following small molecule perturbation
Measurement: gene expression by L1000 assay

Increased expression (1000):
CDPF1 P4HA2 HSPA1A UBE2L6 CDK7 LCN2 DUSP14 TIMP2 CYTH1 ATP11B HSPB1 FOXO4 H2BC21 LOC124907782 TWF2 DNAJC15 ABL1 GPER1 NPDC1 FRS2 RAB11FIP1 MSRA ATP2C1 FBXO7 BNIP3L
FAM20B ANO10 CIAO3 TNIP1 EPN3 ADI1 TM9SF2 ZBTB7C ASB7 DHRS7 PRKCD VAV3 NCOA3 INPP4B TM9SF3 CGRRF1 CLPX YPEL5 ANO1 ATG14 NR3C1 IMPG2 P2RY10 BCL2L11 GOLT1B
ADAT1 TXNL4B STYK1 B3GALT5 USP7 JADE2 TP53BP2 PPM1A ASIC2 LMTK2 SPAG7 BAD MMAB FASTKD5 BCL7B NR1H2 ZNF16 BLCAP MAST2 HMGCR PRCP ATG16L1 HAPSTR1 SRC ZNF675
DSTYK C5AR2 MYO5A ADAMTS8 ETV3 BAG3 PTPN21 CWH43 FLT4 MMP1 PHAF1 ABHD4 ZNF362 MFSD6 SACM1L SLC35F5 P2RX2 FEZF2 SCAI B3GALT2 RAB27B AKAP5 P2RY1 CNNM4 KRT9
RNF11 CFAP43 GLRA1 FOXJ3 VHL IST1 ZNF394 AP4E1 GTPBP8 MBTD1 TAF13 HOXA2 MLNR SHB FOXD3 FOXB1 CABP2 PAK4 CPLX2 SEMA3D ACOXL SYTL2 USP53 MAGIX P4HTM
CYSLTR1 CIRSR DNM1L YY1 VN1R1 SPTLC2 BCO1 CHRNB4 ZNF350 PLA2G2F IL21R BEST2 ANKS1B POU1F1 PURG EED MKRN1 TSC22D3 OR3A2 ZSCAN2 NUDCD3 ZNF749 CASS4 TMEM109 ZDHHC7
KNL1 PTMS TFDP3 ZNF345 PAPOLB ABI1 ZBTB3 TEX12 SYN3 IL36RN DGKE CFAP68 H1-5 SYF2 TMEM127 AFF3 MYO10 FBXO11 NRDE2 VEZT PKD2L2 ZIC4 LOC122526780 TMCO1 RAB30
BBX POU6F2 TBR1 USH2A IKZF2 EFCAB14 AMELX GABRA3 NDUFAF5 CCDC186 LPAR4 SSTR1 UGDH EPHA5 ZNF254 KIRREL1 KHDRBS2 POU4F3 MAP3K4 EXO5 PAQR5 SARAF MMP26 PTTG2 BTBD7
HDAC2 NDEL1 SPTLC3 KIF24 TLX3 FZD1 LOC128966601 NTN1 SPOCK3 FRMPD4 RFPL1 ALOXE3 STIM1 SLC35A1 ZNF460 MTRF1L CD22 PSG2 CHD6 HMGCS1 TAS2R7 PLA2R1 ADCYAP1R1 TBC1D22B ZNF248
IL17F IL26 SPRYD7 NPHP1 GPR85 INHA ZNF780B CNTN5 PRKCE ZNF132 OR3A1 PPP2R5A DNAJC28 MYEF2 RAD21L1 IRX4 FAM135A HS3ST3B1 AHDC1 GPR39 RAD51B PDE6H ACSM1 FPGT-TNNI3K RALGPS2
IFNA6 CRX GTF2IRD2B RALB POU3F4 TLR3 SPACA1 GPR63 CACNA1C FOXL1 CACNB3 LBR CABP1 PPP1R13B EYA3 NOX3 RAB3B FGF8 SLC6A9 SPSB3 ZNF391 OPN1SW ZNF214 ZNF674 GABARAPL2
PCDHGA11 COQ8B MAP3K13 RFX3 OBP2A WDR48 HBP1 UBQLN2 ALOX12B PDE12 PCDHGA1 OSBPL9 DRD3 FZD7 RXFP3 SUV39H2 MCHR1 GHR PEX11A PSMD9 ZNF613 TERF2IP WIPF2 CTNND1 TCEA2
FAABTP ZNF10 TWSG1 STIMATE MBTPS1 HTR2A GABRA5 TRIM49B ADRA2C STX1A KLHL7 STX17 TMEM212 ZBTB33 CLDN14 TLL1 TRAK2 SLC17A4 STS H2BC12 SOX12 KCNA4 ATP1B4 MMP2 GNAI1
DBF4B CSDC2 PNRC1 NCK2 UBE2G1 GNRHR TRPC5 PGR NCK1 OSER1 PTTG1IP TRIM62 ZBTB39 YIF1B CCDC144A PCDHB6 CABP5 TAPBP FOXN1 AFDN SLC28A3 ELOA2 TRPC4 GADD45G B3GALT1
HYAL4 ZNF493 CBX8 ZNF471 SEC14L4 IMPG1 ATXN3L SEMA3E SMPD3 PRKG1 ZNF589 TBC1D15 SPICE1 HCRTR1 NEU2 CYCS TAS2R10 NIPAL3 PHC3 GLRA3 PPARA OBP2B GRM7 MILR1 PCDHGA8
GPR50 DLGAP1 LRRTM4 ZNF585B LINC02854 PDE6C GEMIN8 ZNF549 EMC3 MCF2L2 RERE CNTNAP3B KCNB2 MED25 GRIK1 IL1B ZNF407 TBX5 VPS50 IKZF4 CACNA2D1 OR7C1 IFNA2 ZNG1A FOXD2
ZNF208 RGS10 OR2B2 DSE ZNF136 HDAC5 CD48 TLR6 BSN CNKSR2 PHF24 NHERF2 MYLIP ZNF154 ADAMTS20 IFNAR1 PPARGC1B PTPN14 ORC4 LRIT1 ENTPD2 RAG2 DGKB DCAF13 GPR162
MTMR7 ADRA1B IL12A IER5 GFI1B FBXL7 F2RL2 PTPN1 METTL16 ADCY10 MSH4 SPATA17 ZNF37A SRD5A3 ADGB GPR18 CUX2 PPP4R3B SGCB NKX2-8 KRT6B NSDHL NEUROG3 TAAR5 EPB41L4A
GMPR RPE65 FN3K CREG1 BMPR2 BRINP2 NR2C2 OR2F2 GAN KCNE1 ATP6V0C RBP3 OR1D4 CAPN11 FAM131B TMEM132A CCDC28A TREX2 ADRB1 INSL5 CCDC69 HUNK NPBWR2 GTPBP10 BMP3
CAMSAP1 FBXO22 ZKSCAN8 STMN3 VPS37C TBX4 KCNJ3 AANAT MROH9 KLHDC8A CTAGE1 TMLHE CAB39L MC5R PDE11A THUMPD1 PLEKHF2 ELAC1 RALGDS RNF2 WIPI2 ZNF480 DAZAP2 IFNA8 OR2J3
MAPK4 PSG5 RASSF8 BIRC2 HHLA2 ULK1 TMEM50A NME8 SSTR2 CYTH2 THSD4 GABRG3 RNLS GCM2 LCE2B CLEC2D GPATCH2L KRTAP9-9 ZNF221 LMAN1L PRMT8 HECW1 CAMK1D OGA MAGEB3
TEF MED24 NDUFA5 KCNH6 GEMIN7 RNASEL CRYBA1 OR2J2 TRPC3 PCDHGA10 TIGD6 REL UCP1 DENND2B HSPB3 KIAA0408 GDPD5 ZNF343 DDI2 NPVF TAPT1 SLC4A3 CCDC121 DOT1L ST8SIA2
GP5 GSC2 KIF26B LBX1 LRRC3 WDTC1 GNAT3 AGBL3 P4HA1 NRXN1 GRTP1 DNAI4 GBX2 FMNL3 SNPH NDUFAF7 TCEANC2 MYH15 SLC2A11 ACKR2 OR7A10 TMEM8B MEAK7 CCT8 IBSP
MS4A2 ITGB8 KCNAB3 CHERP GNB5 ASTN2 ARMC9 GREB1 PPIAL4H MYF5 TNRC6B PCDHGA3 ZNF667 GABPA SLC22A11 NOVA2 ATXN2L HID1 OPRK1 SCRN3 PARD6B PBOV1 GPR65 SCN8A SQOR
PLA2G3 WNT8B FGF12 CNGB1 NUMA1 ASB8 MEGF8 QSER1 EXOG LOC124906280 PRKAG2 ELK4 ZNF157 TNFRSF10D DOCK10 IFNA5 SPO11 SCAP AREL1 THAP9 FABP2 ZXDB HNF4G IL15 NACA2
ZNF81 SIX3 KCNH1 PHACTR2 XCL1 SCN7A CLDN8 PACC1 MC3R USP6NL DUSP21 IQSEC1 MPZL1 SLC11A2 ZNF234 PIGB TGFBR2 GRIA1 XCR1 TAS2R13 TAF7L TNP2 TEP1 SNCAIP ASCL2
CDKL5 ZNF250 TAF1 MKRN3 TGFB1 SLC25A38 DRD1 GP6 SLC5A7 GNAT1 MAGEC3 ZKSCAN1 GUCA2B OLR1 ZFP69B GPATCH3 PLEKHH3 PDLIM1 DDHD2 PRDM9 MFAP3L IFT54 NUDT13 OR2W1 ZNF571
CASZ1 DGKI AK5 KITLG CYTH3 MMP25 CD177 MON1B SIGLEC6 JRK TTC22 ONECUT1 CD160 PIK3CA SLC25A30 PCDHGB6 ALX4 GP9 TBL1Y ATP4B PLA2G15 FAM124B H4C7 PRKN RFX4
SMIM40 ZNF80 CCDC30 FOXE3 SPATA1 OR51E2 PPEF2 TNFSF18 ZNF12 CD226 PEDS1 SUSD5 FOXC2 CAPN9 MED6 FRMD4A HESX1 N4BP3 PLEKHS1 SLC8A1 ITGA8 SLC9A2 PLCH1 ICAM5 GNGT1
WBP11 SLC5A1 USP2 WASF3 ELAPOR1 CTDSP2 RNF39 GRHL2 POU2F1 SNIP1 VIPAS39 SLC9A3 CACNA2D3 OR2B6 ZMYM5 HS2ST1 TRMT9B COL19A1 TCF25 RYR2 MSMB ECE1 ENTPD5 MCF2 STK17B
PYGO1 GRIK4 AVPR1A GALR1 CYP7A1 HCRT ANPEP PCDHA2 MACO1 PHF14 USP3 CD6 ARHGAP35 GLP2R JPH3 KCNV1 HIC1 ZNF225 ANP32D HMHB1 GCNT4 HAO2 IKZF5 SIDT1 IL9
CACNA1F THSD1 SLC8A2 FASLG CNOT8 CA4 CDK17 IL2 BCKDHA RHOH GNA13 SKIL IFT22 LAPTM4A PEX2 EPB41 NEURL1 KIT PATJ CNTN6 NEFH ZNF682 MAPRE2 B3GNT2 PRICKLE3
PCIF1 GOLGA6B RASL11B NNAT PCDHB12 GARRE1 CDC14A ZNF440 KRTAP1-3 BTC VENTX ASMT SETD2 KLRC4 ECD FUT1 NCOA2 IL3 SOX14 ETV2 HTR3B ACP3 GPATCH8 ZNF227 MAP1LC3B
CDH9 PRKRIP1 MED21 CDSN UGCG PPP2R5E RHD BRSK2 ANKH MGAT4A ST7L RAVER2 TCF21 CDC40 PGM5 SLC35A3 GJA9 LRPAP1 TACSTD2 SP8 HTR1E GORASP2 TAS2R9 RHBDL1 IFT74
F11R GH2 BRINP3 MAPRE1 MS4A12 AMBN GRIA3 TMEM156 GNRH1 CMKLR2 DLG5 ZC3H3 RTF2 SPATA31C1 PLP2 TESK1 PRDM10 SLC5A12 MTNR1A SSBP3 ERN1 TRPM6 DIAPH3 FETUB TXLNG
CYTIP PNKD IGF2R TUBA8 ITGB6 BTBD8 GABRA4 LOC124903372 AMBRA1 TESPA1 WNT1 PPP1R26 ERMAP RIPK1 RBMXL2 DENND4C GPR25 PDGFD DCTN4 JUP HRH4 SPIN2A CSF3 ACVRL1 PITPNM3
SLITRK2 POMC PALS1 ARID5A MTUS2 TEX28 TXNIP DENND5B CIBAR1 VGLL3 DRC8 CHRFAM7A ULBP1 GYPC PRSS23 MAEA GLG1 SACK1E TRPM8 ADRA1A ANXA8L1 ZNF174 OR11A1 TACR3 INHBB
AMELY CNTLN NTN3 CCNK BNC1 IL12B PDE5A NPRL3 CDY1 ZNF226 ELL TRMT2B CYP2F1 KLHL18 PLSCR2 ITGA2B TSPYL4 SCN11A MIOS ATP2B3 CENPQ PIK3CG ZMYM6 CDK5R2 GPR173
TNF CAMK2A DCC OR1A2 TRAPPC6A KSR1 SLC28A2 UNC13A TRIM56 FAM120C NR5A1 PSORS1C2 CEMP1 KCNQ4 VPS33B GM2A GNPTAB CEP97 ADAMTSL4 KCNV2 ADAMTS12 STXBP6 FBXO40 PCDHA10 CNGA1
SEMA6C G3BP2 LCOR ANKRD44 BICRA SLC24A1 ZNF235 IP6K2 CCL24 BBS9 TLR1 MAGI1 NLK ISCA1 GAL3ST1 ATG5 KAT6B CUL3 MC1R ZZEF1 DOC2A OS9 GFM1 ZNF141 PCDH11X

Decreased expression (490):
C2CD5 GALE ETFB PLS1 ZDHHC6 STUB1 TIMM9 RUVBL1 DUSP6 PYCR1 TLCD3A CCDC86 PPP2R3C IER3 ABCB6 SLC2A6 CETN3 CDC20 MRPS16 ANKRD10 SLC5A6 CNDP2 PCK2 TUBB6 MRPL12
TCERG1 MYC HEATR1 ASCC3 HMGA2 MELK CDK4 DSG2 UBE3C NFKBIA TRIB1 ST6GALNAC2 INTS3 CCNB2 SUV39H1 RSU1 CHMP4B CD320 ICAM3 POLR2I CCP110 FABP5 TSPAN4 PSMG1 STAMBP
SKIC2 ACOD1 DDB2 AURKB FAM216A NLRP2B ZW10 UBE2A PAFAH1B3 AGL PYGL PREB GNAS PLEKHJ1 GDF15 MAPK13 ELAC2 ADO CHMP6 GNPDA1 PSRC1 TCFL5 IFRD2 COA4 ITGAE
SCAND1 BYSL COG4 TRIB3 SNF8 SLC37A4 KHDC4 TOP2A DHX29 STX4 RPP38 NIPSNAP1 NDUFAF3 SNRNP40 PECR ARFIP2 LCMT2 SLC25A13 ZNF593 ASF1B SPDL1 SRMS NENF CCNA2 PIK3R4
ENOPH1 GEMIN6 CPSF4 FIS1 SQSTM1 SLC50A1 PMS1 FARSA MTERF3 FANCI GLRX CCNB1 OXLD1 IDE CDK1 SLC39A4 TCTN1 ORMDL2 ASPM WDR43 NCAPG2 TIMM10 NFIL3 IBTK HEBP1
TXLNA POLR3K KIF14 MYLK DAZAP1 SLC35B1 MUS81 CENPX PPARG AIMP2 PAM16 CDC7 RRP9 EMC9 ATIC COA3 IPO4 ITGB1BP1 ICAM1 EEF2KMT BUB1B PAX6 PPY DHFR PUS7
SPG11 WDR12 DAPL1 NUP85 DCK ZBTB35 RRS1 THTPA DECR1 FPGS RAP1GAP NUTF2 MPV17 TIMM8B KEAP1 HOOK2 SRRD RPIA ZPR1 PGAM4 BCS1L DUS1L MRTO4 AK6 FIBP
NOC3L TUBG1 POLR1G CDK2 PRR3 ARHGAP5 NDUFA7 WDR3 AARS1 LSM6 CSTF3 CBR1 IARS2 TIPIN ADAMTS1 LIF BCCIP ZWILCH SHMT1 WDR77 POLA1 ABCE1 OIP5 RFC4 RMI1
RFC5 TRIP13 HIRIP3 MEA1 MRPL3 PRKDC QTRT1 MYBL2 EBNA1BP2 POLD4 GSTZ1 RIOX2 CEP55 AKR7A2 PUS1 PIGF NACC2 SLC25A10 CUEDC2 USP11 MRPS7 ZDHHC24 DPH2 ACY1 CUTC
MSH5 RPAP1 WASHC3 EIF2B4 AKAP8 TERF2 DHRS4 RFXANK NHP2 DVL1 LAMTOR2 UBA3 FOSL1 BCKDK MAK16 MRPS33 ISOC1 RWDD2B FKBP3 PEX10 MTO1 APBA3 BTAF1 INTS6 DPM2
METTL1 HMMR NCAPH EXOSC8 CDC45 CDKN3 S100A6 MCTS1 TFB1M MYCBP MAT2A PFAS HACD1 RPL36 PCMT1 TRAPPC12 LOC128966622 GEMIN2 PAGR1 PURA SERPINE1 TENT5A DTYMK NOP16 COQ9
NCLN CPNE3 CDCA8 GMPPB ANKRD17 MTCH2 SCG2 LAGE3 CLPP PLS3 CHEK1 DRAP1 COPS6 PPP3CB SLC16A6 ECH1 EXO1 TRMT13 BIRC5 MGP ERO1A LGR5 AKAP11 TBC1D31 LUM
TMEM208 FAM174C DNAJA3 RELB NOL9 OSBPL11 LSM5 EEF1E1 NOP2 PEPD ALG6 PDCD11 GCDH UQCRQ SLIRP UQCR10 RNF128 SRSF7 ENDOG MINDY1 ICAM2 SIGMAR1 UCHL3 NAT9 NDUFB3
CENPE SDR39U1 SLC25A11 PLAAT3 ARHGAP1 NELFE LBHD1 S100A13 CENPS-CORT CNOT9 TSNAX CAPN3 TUBGCP4 UMPS SACS HOOK3 SEC23A RBX1 RPL26L1 AGAP4 PES1 RRP12 NINJ2 ATAD2 ATAD3A
DERA GTPBP6 BAZ1A LOC102724560 EIF4EBP3 RPL36A ENOSF1 RMDN1 RPA3 POGK CAPRIN2 TOMM6 MDC1 NDUFC1 HNRNPC NDUFB1 TNKS2 SMC6 CYREN VKORC1 SSBP1 AKAP12 CYBA KLC3 EIF2S1
CASP8AP2 PAXIP1 BBS1 ASAH1 MTHFD1 IL13RA2 HTRA2 RPS27L CEMIP2 HADH NUP88 SUZ12 MRPL23 STK25 ATXN2 HJURP DCPS CEBPA E2F5 LSM4 MAPK9 MTREX SERPINB1 ENTR1 POLE2
LDHD LOC124908558 TNFRSF21 TTC27 RBBP4 YARS1 CTPS1 MRPL17 ICE2 NIT1 SLC35G2 TASOR2 ZNF274 TRIM27 BARD1 SLC35F2 TRAPPC4 USP39 CRLF1 MRPL57 JPT1 UQCR11 NDUFS8 KNTC1 ZDHHC4
TOR1A ASL VCAN TPX2 NME1 PPP1R14B ZBED5 PMM2 TEX30 GTPBP2 BAX UROS PUM3 MID1IP1 PHF11 TTC4 ZWINT GCHFR NOP14 POP5 DNAAF5 IMPDH2 ASPSCR1 UCHL5 F3
GADD45GIP1 TWNK RPRD1A NFU1 DNPH1 NUP42 RANGRF CARS2 TIMM13 WSB2 SLC2A8 MSTO1 RPL18A NDUFA3 ZCCHC24 GSTM3 NDUFB4 NDUFAF1 CARD8 POLR2L TOPBP1 SPINK2 LUC7L2 MLST8 NDUFAF4
SLC19A2 MRPL11 CENPU PITPNB NT5DC2 DDX46 DPP8 GYS1 MCM10 APEX2 CNOT7 GPX4 MCAT MRPL34 PSMC4

Set: CRCGN013_HEPG2_24H:O05
geldanamycin 1.25 um perturbation at 24 h in HEPG2 (Carcinogenome)
